# Salidroside

Organism: Homo sapiens
Source: Enrichr library LINCS L1000 Chem Pert Consensus Sigs
Set type: genes differentially expressed after treatment with a drug or compound
Resource: https://maayanlab.cloud/sigcom-lincs/#/Download

Up-regulated or higher (247):
ABCB1, ABCG2, ACSL3, ACTR2, ADAM9, ADAMDEC1, ADAMTS5, ADD3, ADH1B, ADH1C, ADH5, ADIPOQ, AFP, AGAP1, ALB, ALDOB, ALG8, ANPEP, AOX1, APOB, APOBEC3B, APOH, ARHGEF6, ARID5B, ARPC1A,
ASAP2, ASPH, ATAD2, ATP1B3, ATP2B4, ATP6V1B2, AXL, AZGP1, BMI1, BTG3, CAB39, CAPRIN2, CARD8, CASP1, CAV1, CCL19, CCL5, CCL8, CCN3, CCN5, CD2, CD69, CD8A, CDH2, CDO1,
CEACAM1, CHD1L, CHP2, CIDEC, CLGN, CNN3, COG7, COL1A2, CPE, CSAD, CTSK, CX3CR1, CXCL10, CXCL11, CXCL12, CXCL13, CXCL9, DCT, DHRS11, DHRS2, DLD, DLG5, DMXL2, DPYD, DSP,
EIF5A, EMP1, ENTPD6, EPB41L3, ESF1, FABP1, FAM13B, FGF1, FGF13, FGL2, FHL1, FST, FYB1, GBP1, GBP2, GGH, GIMAP6, GLIPR1, GLUD1, GLUD2, GNA11, GNG11, GPM6B, GPR171, GPR65,
GPRC5B, GSAP, GZMA, GZMB, GZMH, GZMK, HERC5, HLA-DPA1, HLA-DQA1, HMGCS1, HNRNPM, IFI44L, IFNG, IFRD2, IGFBP5, IKZF1, IL10RA, IL2RB, IL6ST, IL7R, IMPA1, IQGAP2, IRF1, ITGAV, ITK,
JADE2, JAK2, KAT2B, KCTD5, KLF9, KLRD1, KLRK1, KRAS, KRT15, KRT5, LAIR1, LCP2, LEPR, LPAR6, LPIN2, LPL, LYN, LYST, MAF, MAGEA12, MAGEA3, MAGEA6, MAMLD1, MARCKS, MICAL2,
MS4A6A, MT1E, MYBL1, NBPF10, NCAM1, NCOA2, NDC80, NDRG1, NOTCH2, NPTX1, NR3C1, NRCAM, OAT, OSTM1, P2RY13, PBLD, PCK1, PCOLCE2, PEG10, PER3, PEX11A, PHLPP2, PIK3CD, PLAC8, PLAT,
PLAU, PLIN1, PLOD2, PLPP1, POSTN, PPP2CB, PRKAR2B, PRKCA, PTGER3, PTGER4, QKI, RBL2, RBP4, REG1A, REG3A, RGS1, RHOC, ROBO1, RPL10, RRS1, RSAD2, RTN1, S100A10, SAMD4A, SCG2,
SCN3A, SEH1L, SEMA3C, SERPINE2, SFRP1, SGCE, SI, SLC25A14, SLC26A2, SLC26A3, SLC39A14, SLC5A6, SMC4, SMC6, SMCHD1, SNAI2, SNAP25, SNX10, SNX7, SPART, SSX1, STAP2, TBX3, TF, TGFBR3,
THBS1, TIMP3, TKTL1, TMEM158, TMEM164, TOX, TOX3, TRPS1, TUBB2A, UBE2E3, UBL3, UGT2B15, UTP14A, VTCN1, XAF1, XPO7, YES1, YWHAZ, ZBTB10, ZEB2, ZG16, ZIC1

Down-regulated or lower (247):
DNALI1, CYBA, TNNT3, OSBPL3, RGS5, SYNE2, PTP4A3, MYOT, MYL3, CAND2, DUOX1, SYNGR2, MUC5B, PDLIM5, CXCL1, MYOM2, KLK11, CXCL2, RWDD2B, CNOT4, RNH1, HSPB3, TNNC1, TESC, TXNL1,
CST1, ARMCX2, MYL6B, HMG20B, SRGN, SLC25A11, ZDHHC11, MYH7, CTSH, KLK8, ARHGDIB, SERPINB9, MUC5AC, GALNT6, POLD4, EEF1A2, MYL2, NNMT, HTATIP2, CYB5A, TIMM9, ANO1, COXFA4L2, ACTN2, SFTPD,
LPCAT1, MALL, SFTPC, LAMP3, ALOX5, OXA1L, SCGB1A1, GALNT12, TNNI2, SMPX, CKMT2, KLK6, POU2AF1, SPRY4, RFTN1, LAT2, RGS3, CEACAM6, MB, DLK1, HCFC1R1, SPRR3, MYOZ2, COX6A2, STATH,
PPP1R3C, TFF3, COMT, DAPK1, IGBP1, FLRT2, TCN1, NOTCH3, CD22, MYL1, COX7A1, ST6GALNAC2, MEF2C, NKX2-1, MSLN, ANXA3, SFTPB, COL18A1, BPIFA1, SLC25A6, ACTA1, PTPN13, APEX1, CA12, MYRF,
PTCH1, FKBP10, ALDH2, MAP7, MAGED1, PIK3C2B, ECM1, IMPA2, SLPI, RETREG1, KLK13, HS3ST1, TRDN, RRAD, DEPTOR, NDRG2, MGP, CAPN3, SLN, SPATA20, MOAP1, GSPT2, VWF, SMYD3, SLC39A8,
HOPX, CYP4B1, GSTP1, CLDN10, ATP6V1G1, MID1IP1, KLK10, MYH2, RPS6KA2, LY6E, TTN, AK1, PPP1R13B, PRPF4, NES, IGLL1, SPRR2B, SERPINB3, MSRB2, NPEPL1, IPO13, RNASE1, HIGD2A, SERPINB4, IGFBP2,
ATP6V1D, WFDC2, RGCC, ADGRF5, TSPAN13, ETV4, SFTPA2, UPK1B, EPHX1, RAB40B, CD55, ATP2A1, TNNT1, ADO, CHD8, HSDL2, NEBL, TACSTD2, IER3, GLB1L2, LBP, E2F2, CDCA4, NPAS2, SPINK2,
MYOZ1, MYCN, TNNC2, FOLR1, NFATC3, SCEL, TNNI1, S100A12, GPC4, CD79B, BGN, SH2B2, TMEM243, SPON2, MGLL, CRIP1, BCL7A, HSD17B4, GRB14, ALDH3B1, KLHL41, PAPSS2, UCP2, TPM3, MYBPC2,
CKM, MLPH, PLCH1, PRODH, MYBPC1, SERPINB5, TPPP3, SULT1C2, EPHB3, IRF9, KLK7, TSPAN8, CASQ1, SLC12A8, GALC, CSRP3, CCNB1IP1, MARCKSL1, MYOM1, GMPR2, TCAP, SCGB2A1, PUDP, ALDH1A1, CEACAM5,
METRN, BIN1, ENO3, BTG2, STXBP2, QPCT, SEL1L3, CHAC1, SLC34A2, GRHPR, ABCA3, PRKCSH, TPD52L1, NRGN, COXFA4, DYSF, OGDH, SMC1A, COL4A3, TCTA, C2CD2, RYR1
